Set: JAK3
Species: Homo sapiens
Database: Harmonizome dataset LINCS L1000 CMAP CRISPR Knockout Consensus Signatures
Description: Janus kinase 3. The protein encoded by this gene is a member of the Janus kinase (JAK) family of tyrosine kinases involved in cytokine receptor-mediated intracellular signal transduction. It is predominantly expressed in immune cells and transduces a signal in response to its activation via tyrosine phosphorylation by interleukin receptors. Mutations in this gene are associated with autosomal SCID (severe combined immunodeficiency disease). [provided by RefSeq, Jul 2008] (NCBI Entrez Gene Database, 3718)
Link: https://ncbi.nlm.nih.gov/gene/3718
Set type: gene perturbation
Association: gene-gene associations by differential expression of gene A following perturbation of gene B
Measurement: gene expression by L1000 assay

Increased expression (250):
APOD, FN1, IFI44L, IGSF3, DYNLL1, MX1, SIK1, ISG15, LAMB1, HSPB8, MMP1, SRPX, SAMD4A, SYNM, IFI6, GNAS, TIMP3, BASP1, LY6E, AMOTL2, NID2, TFPI2, AMIGO2, GSTM3, ADGRG6,
SYNGR3, PLAAT3, TNFRSF10B, PMP22, SIDT2, DHRS2, RHOBTB3, AZGP1, IER5, TIMM22, KDM5D, STK10, CXCL9, GNG11, DNAJA3, TCTA, SLC38A1, KANK1, ITM2A, DDX3Y, TNS3, SLC20A1, LOXL2, AREG, FTH1,
ABCC1, NOTCH2NLA, RPS4Y1, STC2, KRT18, AKR1B1, HS2ST1, COL9A3, TUFT1, LAMC1, DKK1, ST3GAL5, CTSD, EIF1AY, GPX3, NETO2, RTN2, CADM1, TNIP1, PLXNB2, IFIT1, S100A10, CRISPLD2, KRT14, MX2,
HSPA1A, FSTL1, COL3A1, NID1, HEY1, MGLL, ACADVL, PEG10, LIMCH1, ITGAV, MICAL1, MXRA7, PIEZO2, KYNU, OBSL1, CD36, CCL19, LGALS3BP, IFI44, PTK2B, RFTN1, SPATA20, RGS16, CX3CR1, TXLNA,
OLFML2A, SLC7A5, HSD17B2, TENM3, CSAD, LCP1, VCL, ADARB1, IRF7, LDOC1, RABEP2, CXCL10, TUBB2B, CSRP1, ANGPT1, PBX3, DLK1, PEG3, PGRMC2, COL15A1, JAM3, SKIC2, ANGPTL2, TIMP1, COBLL1,
IFI27, AKR1C2, FAM13A, HTRA1, OAS1, DCT, XAF1, OAS3, ECM1, CBS, SDC3, CTSA, GOLGA8A, FST, ZNF512B, STK25, PDGFRA, CDV3, NNMT, ID1, KRT7, GGT1, MID1, PCOLCE, NOTCH1,
FOXJ3, SOX10, COL7A1, PXDC1, MAF, CXCL13, SEMA5A, COL5A2, QSOX1, GBP1, PXDN, C3, IGFBP4, DUSP5, STAT1, POLR3E, TENT5A, KRT5, GADD45A, PCDH9, PARP12, PABPC4, IGF1R, BEX4, SPINK2,
KRT8, COTL1, MAPK1IP1L, TPM1, ATP2A2, MTCL1, MET, PKD1P1, NPY1R, IRS1, RGS1, PFKFB3, TSPAN4, GLDC, YTHDF1, ARHGEF7, PLD3, MPDZ, CGA, COL6A1, SGK1, NOTCH2, PHLDA2, CCNA2, NRCAM,
SPON2, COLEC12, PDGFD, SRC, ITPR3, PLCXD1, PLS3, RHBDF1, L1CAM, TAP1, ARHGEF2, OLFML3, WWC3, DDX21, MYBL1, KLF11, RBL2, MAMLD1, TM4SF1, CHAC1, TGFBR3, SEMA3C, CEBPB, MFAP3L, PLLP,
AHR, JMJD6, ADIRF, PLXNA1, ARHGEF12, TGFBI, APBA2, CCND3, CTSK, PIEZO1, MATN2, S100B, SCUBE2, ZDHHC7, MIR22HG, ANPEP, EHD2, DEGS1, DDR2, DGKD, POGLUT2, IFNAR1, MAST4, FBN2, SLC2A6

Decreased expression (249):
PAK1, E2F2, ZDHHC6, WDR7, LTF, GCA, SLPI, NFATC3, WFDC2, ESR1, TXNDC9, FOXG1, TXNL1, AKR1C3, NAT1, SYT1, POLE2, IKZF1, IGFBP2, CA2, EMX2, NRGN, COMMD10, CALML4, ARHGEF3,
FIS1, MSLN, CXCL5, CARMIL1, ITGB1BP1, OLFM4, DLST, ATG5, RNF167, TSPAN6, MECOM, KLK6, SCNN1A, COG5, GRIA2, ARMC1, RAD23B, MPO, ENPP2, DACH1, BANK1, COMMD8, MAP2K6, RARRES1, MMP12,
PEX2, OTULINL, ST6GALNAC5, CLNS1A, SNAP25, ZNF277, ACTB, TNFSF10, SERPINB9, CPOX, CLIC5, SOX17, SKIC8, OLA1, LIPT1, SLC44A4, LSM1, LSM2, ADD3, RHOA, NEK2, CRYM, BCL11A, ANG, ADPRM,
SPON1, MUC5B, ERAP2, TMEM106B, DNTT, CDC6, MYB, RSL24D1, PTPN2, CSRP3, TIMM9, ENPP4, PRDX2, ESD, DCUN1D1, RPRD1A, TPGS2, CDC42, SPTSSA, AQP9, UGP2, SDHAF3, EIF2S3, ALDH1A2, CLDND1,
FKBP5, ELANE, CEACAM5, ASNSD1, S100A12, ACYP2, CEMIP, GSTO1, CGRRF1, CTNNA2, HP, PIP5K1B, COX7A2L, AK4, MRPL19, SH3YL1, SERPINB5, PDIA3, RBM3, ZNF443, PLN, PLCB1, ME2, VAPA, CDK14,
TERF2, VBP1, MICU2, ESRP1, HOXB6, PDCD10, RAD51AP1, CNOT8, POT1, CLDN10, PEX3, SSR3, ETNPPL, GALNT3, TSPAN8, RESF1, H1-0, MNAT1, COX7A1, CETN2, IFT52, WIF1, ZNF267, SULT1B1, RPS5,
CCT4, MRPL48, LRIG1, JCHAIN, EPHA1, AGPS, CCK, PI3, CLEC4A, ZNF430, MAGT1, RAB32, PBK, HMGB1, ABHD10, LAGE3, ARID4A, ARPC5, RAB25, TMEM38B, HBB, CCNB1IP1, TMEM100, RGS10, ORC4,
HAUS4, KRCC1, CEACAM1, TREM1, HIGD1A, CLDN7, RMI1, TSPAN1, SLC2A5, PCSK1, CH25H, PFDN5, CYP4F3, NUP37, MRPS18B, DLGAP5, GLUL, EIF5A, EAF2, AAGAB, ANXA3, H2AC6, DOP1B, ANKRD49, CRBN,
GSTA1, MYT1L, GTPBP8, GTF2H4, CLDN3, POLB, DCK, XK, FHIT, PRMT1, DNAJC7, TCEA1, P2RY2, ATP5F1C, CLDN8, PTH2R, YIPF5, THAP12, GET3, SELENOT, GADD45G, PPP2R3C, BMP4, TPD52L1, PALLD,
MAFB, SCGB1A1, PCLO, ZNHIT3, CASP2, DMBT1, MED6, IL1B, ACP1, PLIN3, PDZK1IP1, PARPBP, TMEM70, LY6H, SDF2L1, PRKACB, GSTT1, MSX1, ALDOB, CRABP2, GUCY2C, LILRA2, ANO1, DEFA4
